Organism: Homo sapiens
Source: Harmonizome dataset CM4AI KOLF21J CRISPRi Gene Perturbation Atlas
Set type: gene perturbation
Association: gene-gene perturbation associations by differential expression of gene A following perturbation of gene B
Measurement: gene expression by RNA-seq

Increased expression (211):
SCGN HPX SCNN1G PLB1 CLEC4C S100G ADAM20 LRRC73 RAD51AP2 CD8B CEBPA SULT1C4 CARD9 CFHR4 SHOX MAP3K7CL DMRT1 VXN NOTCH4 KIF1C-AS1 LY6G6D GPR149 MOS ATP1A4 ASB12
HBEGF SH2D6 PDZD9 HES7 NDST4 CELF3 MPP4 SPACA3 CELF6 CABP4 PGAM4 CHRNB3 UGT1A8 GJB5 OR2J2 HBD KYNU H2BC7 S100A3 RFPL2 SLC39A5 REN ARSF GIMAP4 ADH1B
B3GNT6 ARHGAP30 FAM216B TMC3 DSG3 ANKRD34A TMC8 DLL4 TEX53 H2BC1 PNLIPRP1 PAPOLB BDKRB1 UGT2B7 F5 ABCA9 DYNAP ALPG ACP4 LITAFD C8orf90 SPAAR H3-7 SERTM2 CIBAR2
CIROZ PEAK3 SLC22A10 TAS1R3 STARD6 AMBN SNX22 PRB4 TLR7 NCBP2L GJA3 TMEM212 ZACN C3orf80 PSAPL1 PTH SAA1 PIWIL1 SLAMF7 OR2A12 MSX1 SLC22A25 CBLN3 SLC26A9 TNFSF4
SLC36A2 OAZ3 EXTL1 KCNA6 CH25H GAB3 KCNK7 FNDC1 DPRX IL17REL PCDHGB2 CCDC57 TOPAZ1 ECM1 ALOX15B C9orf50 SUN5 TECRL LAIR1 APOC4 PCDHGA2 C1orf185 LAMB3 KRT36 SEL1L2
RGS4 CD27 OTOP2 OR14J1 SCNN1B TPPP2 UTS2R SPATA9 SIAH3 P2RX6 DHH TEKT1 BAHCC1 CMPK2 IRF2BP2 FXYD2 CDCP2 AOC1 SLC22A9 VWC2L KIF12 C5orf46 STEAP4 SPAG8 EMCN
CCDC87 AREG NLRP3 BTBD16 CFB PRG2 ANXA8 KCTD4 IL37 TAS2R43 MMEL1 OR14A16 PADI6 SLX1A GABRR2 DTX4 COL8A1 FANCE C5orf22 PPM1E TMEM42 EIF4G1 HGS AXIN2 KIF15
RASGEF1A RNF175 HAUS8 ALAS1 GJA5 GRIN1 SYTL5 ESR1 ZNF878 GALNTL6 INHBA VCX MARCHF7 ANKLE2 CATSPER4 STK17B CST6 RGS19 RNPEP SUMF2 SMTNL2 HEYL PTPRE AMOT TRAF1
FASN PCBP3 WDR4 COA1 SLC25A39 HECW1 SLCO4C1 GPATCH3 MRPL27 SLC35F1 CCNYL1

Decreased expression (96):
GALNT9 SHD TNS1-AS1 PLIN5 DPP4 TAS2R46 SLC22A14 TMEM229B THEM4 TBC1D3L CLNK OSR2 TCEANC EFNA1 KCNMB1 METTL22 RAMP2 NMUR1 NUBPL ARL11 CCDC170 CNR2 CHCT1 NECTIN2 ZNF70
PIRT KRT222 CLRN1 CACNA1C ZKSCAN5 ROR2 S1PR1 MC1R IGFBP3 CYP26A1 ACOT6 TMOD2 MCRS1 TLR3 SERPINE3 AKR1E2 PRDX5 CYB5R3 MDM4 CDC20 CCL28 LURAP1 ABCC2 GAPVD1 CPPED1
CYP7B1 MRPL2 MORN3 EPHB2 RBM10 JADE2 TOMM7 SLC2A3 EFL1 TTC14 GGCT TMEM144 NMNAT1 MADCAM1 GCKR NTS DUSP28 NR1D1 GARNL3 TINAGL1 RPRD2 DNLZ MKNK1 SNX15 WDR62
UBE2S KIF3A DPAGT1 TTC9C PMPCA GSG1L PLEKHG6 TRIM13 ECSIT KRABD4 C11orf58 ZNF41 CBS STARD4 PLEKHA1 CAVIN1 METTL21A ZNF143 PEX12 GH2 LMO4

Gene list: TFCP2L1
transcription factor CP2-like 1.  (NCBI Entrez Gene Database, 29842)
